Organism: Homo sapiens
Source: Harmonizome dataset LINCS L1000 CMAP CRISPR Knockout Consensus Signatures
Set type: gene perturbation
Association: gene-gene associations by differential expression of gene A following perturbation of gene B
Measurement: gene expression by L1000 assay

Increased expression (250):
HSPB1, FGFR3, STXBP2, SSBP2, CLU, HOPX, TMT1A, IDH2, NFATC3, TSPAN7, LRRC17, SPARCL1, DCXR, CXCL14, S100A9, IGFBP5, S100A7, PPP1R3C, RPA3, BIRC5, AKR1B10, CLCA2, TXNIP, IFI44L, IMPA2,
AKR1C3, HBB, SELENOP, TGFB1, PCLAF, MT1E, GSTA4, IFITM1, CRIP2, ID3, NUSAP1, LOXL1, STAT3, PLN, PRMT1, F2R, DNASE1L3, SLC2A4RG, UBE2E3, RPS4Y1, PSMD10, ACAT2, STOM, SRGN, CEACAM6,
PCK1, JCHAIN, GJA1, POLR2L, AKR7A2, PRDX2, GPSM2, GSTM3, RHCG, CYBRD1, EIF1AY, CCNA2, NME4, ATP5F1D, TNNT1, ID1, CHKB, CDKN3, UQCRC1, EXPH5, RXRA, CA12, FRZB, PDGFD, SPRR1A,
G6PD, XPO7, NQO2, AURKA, COX7A1, HSD11B2, COQ8A, DLK1, DEFB1, GPX3, TMEM106B, IFITM2, COX7B, TPM4, PSRC1, SPARC, PPL, SPRR1B, TFPI, CEBPA, TMEM45A, HPGD, HERC5, CCNB2, KRT1,
LST1, RTL8C, SEMA3F, NUTF2, PER3, PHTF2, IL10RB, BCHE, EFEMP1, NR2F1, PCNA, IFI44, PLPP3, RAPSN, SLN, NDUFA3, IFI6, RBX1, NR2F2, SKIC8, ALDOA, BMI1, DPYD, POLE2, COL5A1,
PFN2, TIMP3, ARG1, RANBP1, NDUFS4, FHL1, GALNT10, HTRA1, GAMT, SPRY1, HLTF, ASF1B, RNF187, TECR, MRTFB, CRYL1, LSM2, LTBP1, LSM7, SLC25A12, COPE, TP53TG1, YWHAE, CTDSPL, THY1,
PFKL, DNAJA3, GLTP, GOLM1, RHOB, TMEM168, ABHD6, PDGFRB, SLC37A4, CDCA4, PALMD, PRDX4, CETN2, BSG, TRIM28, ECI2, HPF1, MRPL12, ATP5MC2, SPINK5, KIF20A, LTF, OAS1, QPRT, SLC25A11,
TYRP1, SGCE, CLEC3B, CEACAM5, NR1D2, CASP2, ABCD3, PLVAP, PIP4K2B, ECI1, TMSB15A, SPTSSA, CTSG, ANGPTL2, AREG, LRBA, TNNI2, HOXB2, EPHX1, POMZP3, COMT, AKR1C1, SLURP1, TMEM106C, PSMB3,
TTC3, PRR5, GUCY1B1, NYNRIN, GATM, IFIT5, PEX3, MN1, CHMP6, DYNLT1, FERMT2, LAGE3, RAF1, HNRNPL, OAS3, CD248, BCL11A, TCFL5, RSAD2, PTTG1, UBE2E1, ASPN, DLGAP5, LEPR, MAGT1,
KIF4A, CEP68, PPP3CB, DDX60, HSDL2, PSME1, AURKB, PAFAH1B3, ASH2L, SAP30, CRISP3, NDUFS7, GNB2, HADHA, ICAM3, TUBG1, TOP2A, EHD2, ANP32E, DCHS1, NDUFB6, JAG2, PKM, ITGAE, NDUFAB1

Decreased expression (249):
S100A10, ADO, CXCL8, PLAAT3, GATA6, MAP7, TNFAIP3, KRT19, HMOX1, CHAC1, SLC2A3, HSPA1A, VEGFA, PTHLH, EGR2, BHLHE41, GABRP, NIBAN1, HOMER2, GALNT3, CD55, VLDLR, TFPI2, KRT7, HSPA6,
INHBA, XIC, GABARAPL1, PAN2, CD1E, WARS1, AKAP12, FN1, CXCL5, MICAL2, TCN1, VAMP1, TFF1, ADM, CDKN1A, TIPARP, CTSZ, RNF128, C3orf52, ASNS, LPXN, FADS3, DDIT3, PPP1R15A, CST1,
LINC00623, HSPA5, TSC22D1, HSPH1, DNAJB2, IRS2, GAL, RELB, ATF3, IKBKE, TRIM36, LYN, GOLGA8A, SLC39A8, CARMIL1, NRBF2, TPD52L1, PABPC4, RTCA, YBX3, CLCN4, LIPG, CXCL13, LAMB3, GREB1,
SLC20A1, TNFRSF10B, CYB5R2, AGTPBP1, GLRX, REG1A, MCM2, EPCAM, CD1B, MYRF, PARP8, HOXC6, EIF6, CX3CR1, SWAP70, NEU1, SDCBP, PCDH9, MOCOS, CEMIP, STAT6, MMP7, SLC38A1, PRKCA, GADD45B,
STX3, IER3, STC2, LAMC2, PLPP2, SDC4, LAMP1, STK26, ODC1, UPP1, HBEGF, RRAGC, SLC18A1, JMJD1C, KLF6, FXR1, GADD45A, ITPR3, OFD1, PROM1, MKNK1, POLR2D, AHNAK, TGFBI, DYRK2,
NEAT1, ADAMTS1, ANKRD11, OBSL1, GLIPR1, TPP1, GCH1, TBX3, QSOX1, CALCA, OSBPL10, KIF1A, SAT1, FRS2, TEX10, LCK, ZNF281, RIPK2, SLCO3A1, QPCT, GZMK, ERP29, LARP6, NDRG1, RSRC2,
DHDDS, FOXE1, RGS4, NELL2, SMPDL3B, ADAM10, MEX3C, IGF2R, IL11, EIF5B, PTGS2, SLC2A6, NPC1, CDH3, RND3, CTH, ERBB3, AMIGO2, GRN, GAB2, GARS1, ANXA1, CHP1, SHTN1, ARHGEF2,
FA2H, TGFA, NARS1, CDV3, RSRP1, BTG1, LEFTY1, SQSTM1, KDM3A, BIK, PXDN, ZNF365, GSPT2, TSPAN8, MUC2, BAG3, DUSP4, CLDN7, MAP1LC3B, PDZK1, IL1B, TNIP1, P4HA2, S100A11, PTPRM,
COL16A1, MSLN, SLC3A2, DOCK9, CDC16, PODXL, CXCL2, RUBCNL, ARFGEF1, NUP58, TOX, SFRP4, EN1, RBMS1, JMJD6, KCNN2, RBM34, RASAL2, NVL, NLRP2, RRAGA, NLGN4X, BRD2, RET, ZNF195,
ESYT1, CEBPB, PSEN1, BMP7, DDX21, PIK3CD, DDAH1, FBXL14, GABRA5, LGR5, ESRP1, WT1, BCAS1, SOX11, CXCL3, RNMT, FOSB, COBL, FTH1, SLC4A3, PIK3C3, UGGT2, TSPAN1, TIMP1

Gene list: CELSR3
cadherin, EGF LAG seven-pass G-type receptor 3. This gene belongs to the flamingo subfamily, which is included in the cadherin superfamily. The flamingo cadherins consist of nonclassic-type cadherins that do not interact with catenins. They are plasma membrane proteins containing seven epidermal growth factor-like repeats, nine cadherin domains and two laminin A G-type repeats in their ectodomain. They also have seven transmembrane domains, a characteristic feature of their subfamily. The encoded protein may be involved in the regulation of contact-dependent neurite growth and may play a role in tumor formation. [provided by RefSeq, Jun 2013] (NCBI Entrez Gene Database, 1951)
Link: https://ncbi.nlm.nih.gov/gene/1951
